# AMY1A

Organism: Homo sapiens
Source: Harmonizome dataset LINCS L1000 CMAP CRISPR Knockout Consensus Signatures
Set type: gene perturbation
Association: gene-gene associations by differential expression of gene A following perturbation of gene B
Measurement: gene expression by L1000 assay

amylase, alpha 1A (salivary). Amylases are secreted proteins that hydrolyze 1,4-alpha-glucoside bonds in oligosaccharides and polysaccharides, and thus catalyze the first step in digestion of dietary starch and glycogen. The human genome has a cluster of several amylase genes that are expressed at high levels in either salivary gland or pancreas. This gene encodes an amylase isoenzyme produced by the salivary gland. Alternative splicing results in multiple transcript variants encoding the same protein. [provided by RefSeq, Jul 2008] (NCBI Entrez Gene Database, 276)

Increased expression (250):
LAMP3, GNAS, RPS4Y1, KRT6A, ACKR3, IFI44L, KLK11, S100A8, ASS1, MX2, MFAP5, TGM2, MX1, FABP4, AQP1, ACOT9, KLK10, MMP10, S100A9, CLEC2B, HMGCS1, AHNAK2, RNASE1, MECOM, CTSH,
MAOA, SPRR1B, MID1IP1, IL13RA2, SFTPB, PRR7, CD163, CD55, TGFBI, TPPP3, CYP4B1, SFTPA2, PPL, CD99, CLCA2, DRAM1, GRB7, OAS3, ROBO1, CTNNAL1, SQLE, RBPJ, S100A2, TMEM176B, INSR,
DPP8, SLIT2, KRT6B, CRABP2, ITGA6, PLAT, DNAJA3, ZMIZ1, IFI27, IGFBP2, PCDH17, EGFL6, SFTPC, TNS3, CLIC5, KLF5, SERPINB4, TGFA, C1R, YBX3, CXCL14, NPTN, BCL6, SFTPD, PPP2R5E,
CXADR, IFIT1, MEIS1, IFIH1, USP9X, EGR1, SPRR1A, AQP3, IL1RN, DST, GREM1, MFAP4, APOD, IFI44, GPNMB, RTN4, ZBED2, CLGN, SLC6A14, SIRPA, SLC1A3, CXCL10, C4BPA, OXTR, MGLL,
CXCL1, KMT5B, CHGB, TMED9, ALDH1A2, SERPINB3, PALLD, LIMCH1, CLDN1, MS4A4A, PLCB4, SERPING1, DSC2, ITPRID2, DUSP4, MSLN, ADH1B, IFI16, GPR87, SPRR3, BMP2, ZNF146, TNFRSF1A, PRDX4, LMO2,
PCP4, KLK8, SPAG6, ST6GALNAC5, AOX1, USP18, HOXD1, EMP2, LMAN1, GSTP1, EIF1AY, OLFM1, PTGIS, C1QB, TMEM45A, CLEC3B, SPAG9, ACTB, CLPX, PTPN13, KLF7, STAT1, MREG, PLTP, TCF12,
BCHE, KLF4, TNFAIP2, FGFBP1, KDM5D, DAAM1, TBC1D9B, CD40, DPYSL3, ACP5, TIMP3, HNMT, CAST, CEACAM5, TFAP2C, BRD4, CXCR4, MBD2, DNAJB2, FADS1, SLC39A8, KRT13, HLA-F, LAMB3, KLK5,
ATP1A1, PIEZO2, SLC25A6, WNK1, CEBPB, RAB38, LOXL1, SCGB1A1, RPS6KA3, CHST1, INAVA, OAS2, PKP1, ADGRF5, PDLIM4, IFIT3, SCEL, AMMECR1, MN1, DDX3Y, PAM, CMAHP, SERPINB5, SLPI, DKK2,
MYH11, RNF130, CEACAM6, CHRDL1, SETBP1, FRS2, INHBA, NNT, HLA-C, EPHB2, IRS2, FLRT3, IGFBP5, TMPRSS4, NCF2, ARHGEF12, SPRY1, SST, KRT7, PRPS2, TNFAIP6, PPP1R15A, LY6E, CFTR, GALNT2,
RAPSN, LRP5, RAD23A, TNFSF10, ASAP1, TYMP, TRIM29, CHD9, ITIH5, PICALM, PRAME, ATRX, ARAP2, RECQL, CYP1B1, NFKBIE, SLC43A3, USP25, CD1E, PIAS1, CCL22, CADM1, CLIP3, TP63, LYPD3

Decreased expression (250):
EIF5A, CHP1, SIRT3, LTF, XIC, DHDDS, EFHD1, PHLDA1, TARP, S100P, NLRP2, HNRNPL, DCXR, F3, SCUBE2, AZGP1, DLK1, MICAL2, PLK1, IL2RG, RPP40, CDH1, SRGN, TEX30, CLC,
COL1A2, SERPINA3, PAK1IP1, NUTF2, NQO1, SERPINA1, CTSW, EEF1E1, SPINT2, CHMP6, FAM171A1, PADI2, CST7, ASB13, MT1F, MYB, NANOG, LIN28A, ADI1, NID2, SH3BGR, UBE2C, SLN, GZMK, STEAP1,
GLDC, PRG2, RPA3, FAM234B, ID3, GZMA, IKBKE, MB, PRKAR2B, ZBTB18, SNRNP25, VNN1, HMGB2, EEF1A2, GPX1, SNAP25, SEPHS1, MGAM, CXCL12, ICAM2, MYBL1, MS4A3, PHYH, MRPS10, ITGAE,
ECI2, POLE2, ITM2A, LOXL2, DACT1, CA2, TENT5C, ALAS2, HGD, TPM2, PLAAT4, UGT2B28, GZMB, KLRB1, NKG7, HTRA1, CCL5, COA3, PSMD13, TOR1A, ALDH5A1, CD96, NRIP3, CD3D, LGMN,
PIP4K2A, HBD, ITIH2, QRSL1, EVI2A, PSME1, MDK, ENPP1, APOA2, BLNK, ATP5F1C, NUDT4, PPIE, PRF1, RRAS2, PTPRCAP, DNMT3B, ANKMY2, RPA2, PCCB, SDHAF3, PLAAT3, HOXB7, PCLO, DEFA4,
SLC5A6, DCTPP1, SLC4A1, ENOPH1, PEG3, UGT2B15, HPRT1, CD8A, GNLY, TNNT1, IL17RB, AFP, NIBAN1, BIN1, COL6A3, ADD3, BPHL, IFT52, ADGRE1, ADCY1, GINS1, POLR2D, DLEU1, MT1X, GDF3,
RAB3B, C1QBP, GMPR, FGF13, APOBEC3B, HBZ, POSTN, SSR3, AMFR, CETN2, GNG7, GALNT1, TALDO1, CAMP, ABCG2, CCK, SKIC8, HSBP1, FST, CGA, POLB, PNO1, IGSF1, NQO2, SMOX,
MNAT1, LSM1, CTNNB1, PSRC1, LGALS13, PDZK1, IFITM2, NHERF1, ARHGDIB, SNRNP40, SMYD3, SERPINI1, GABRP, ERAL1, SGCB, PHLDA2, LSM2, MYL1, COL2A1, NVL, RAB20, DIP2C, IL2RB, PAMR1, PIMREG,
GDI2, NEFH, HOXB6, GMFG, BACH2, GINS2, LSM6, ACAA2, FECH, TBC1D9, GSTM3, FASN, SCGB2A2, CKS1B, CEP70, FABP7, GPN1, PITX3, TMEM14A, BAMBI, ANPEP, BIK, NXT1, LYPLA1, NDUFAB1,
DLG5, RARRES1, TYRO3, CXCR3, RAB40B, HMGN4, UPP1, SOX10, CCNB1, WTAP, ID4, PDZD8, FLNB, MYBPC1, MAMLD1, COL3A1, AHSG, TTC39A, ALDH6A1, UMPS, LSM3, MPO, PDE4D, TIPRL, AK5

Link: https://ncbi.nlm.nih.gov/gene/276
